Gene set: A549 DIVALPROEX SODIUM 100NM 24H
Species: Homo sapiens
Database: Enrichr library Sciplex Drug Perturbation Signatures 2025
Set type: genes differentially expressed after treatment with a drug or compound
Resource: https://jaspar.elixir.no/

Up-regulated or higher (500):
SNAPC3, AOPEP, PTBP1, ERCC4, HGSNAT, RPS19, GABRB3, GNPDA1, ARHGAP35, PDXK, PLCH1, TULP3, LASP1, GART, CENPF, LRIG1, NSD2, IFT81, MYO1E, MTDH, ARL2BP, SDC1, KDM2B, DDX56, SERP1,
HEATR5B, HSPA5, NOMO1, KPNA4, HAVCR1, RSRC2, AKR1B10, PRR14L, TSR1, PLEKHB2, FOXRED2, GGH, SATB2, MARK3, PPIB, MCPH1, CPNE4, WNT7B, FBH1, MAFG, MAP3K3, RBM41, PSME3, MAP3K21, CFDP1,
FLNB, CES2, TBCA, ALDH3A1, TSC22D1, PPFIA1, RCOR1, KRT8, KCNH8, SLC6A4, SMARCC1, FBXO11, SCPEP1, TMX1, KIF14, SMC4, ZBTB44, SOCS4, MACF1, DTL, EHBP1, CEP89, ACTG1, RPL27A, RPN2,
BTBD7, HSP90AA1, DIAPH1, ADRM1, LTA4H, PPP2R2C, FAM219A, ZFP30, EPRS1, ELF3, ANLN, ANKRD12, SUGP2, ZNRF3, MB21D2, ZFR, DDX50, NEMF, DNAH14, LRRC59, HSPA9, BRCA2, PPP5C, SCMH1, SOD1,
UBE2R2, PPP3CA, UBL4A, COPA, UNC5D, VKORC1L1, VOPP1, PHF14, WDR36, UBR5, RPLP1, ABL1, PSD3, RPL7A, N4BP2L2, DHX32, MAP1B, NR2C2, PSME4, COASY, ANAPC7, MCM4, PTPRM, HSP90B1, PITPNC1,
DCXR, RAB2A, KRT7, BUD31, CAPRIN1, DNAAF9, LRR1, LRRFIP1, EMC10, UBXN4, PNPT1, TNRC6A, TTC3, CSNK2A2, SLC39A14, GINM1, AARS1, TUBB, UHRF2, BABAM2, PHIP, PRDX4, MYH14, DPP3, GANAB,
RCN1, RPS11, PPY, MTHFD1L, XPNPEP3, CHLSN, NUCB1, RAD18, DIP2B, GLYR1, SSR2, TCERG1, ERC1, FANCI, TPM2, CHD9, LIN52, TUBB6, AGPAT5, SCRN1, REV3L, HECTD1, PTPN1, GTF2H3, YWHAG,
RPL37A, WNK1, MPHOSPH10, SAMD4B, DIS3L, COL5A2, CLSTN1, TAF3, NELFE, HMG20A, PRPF8, CHFR, STRBP, SEC16A, POLDIP3, SYT1, JOSD2, RPL27, RNF19A, SSRP1, VCL, VIM, FRMD3, SQLE, SLC7A5,
KIAA0319, MGST1, ASCC2, CASC3, TK1, PUS7, TUBA1C, GRAMD1B, ELMOD3, PSMD1, CREB3L2, NPRL3, LSM14A, ITM2C, RBM20, KLHL22, MAP7, TRIM56, AP2A2, NOP53, ADAM9, KIF16B, CAVIN1, MKI67, MICAL3,
RPL6, RPS18, TPM3, ST6GAL2, ACTN4, TKT, ICE1, AKR1C2, PCNX1, ATP2A2, EIF3I, CCT3, CDHR3, CDC25C, SCD, PPP2R2A, PIEZO1, NAA50, ASXL2, BSG, SLC22A23, POLK, SPC25, ANXA1, SART3,
NARS1, POLE, HOXB3, SLC7A11, RPL18, WWP2, CHD3, MRPS18B, LRRC8A, CA12, GCLC, PHC3, ZFHX3, ARPC2, TAOK1, APRT, NACC2, PPHLN1, GSTP1, CDC42BPB, PPIP5K2, ATAD2, PSEN1, TBCD, RFC3,
CALM1, CUL3, TRAPPC9, ST3GAL2, PPA1, BCAR3, PCNX4, LMAN2, AKR1C3, QPCTL, USP3, ROCK2, NCKAP1, BCAT2, TRMT112, ZBTB7A, ALDH3A2, MYH9, ARHGAP42, RPS24, NEO1, ATP2B1, RAVER2, CEP250, GLG1,
FUBP1, ERLEC1, PAPOLA, NDUFS1, ATG5, FLNA, PAFAH1B1, LOXL2, RUVBL1, PTPRJ, MARCHF7, MLH3, RANBP2, FGFR4, MUSK, SNRPD2, SPIDR, TCF12, ILRUN, KMT2C, XRCC5, IRF2BP2, PIP5K1A, PRKAR2A, MLEC,
PRKCE, TRUB1, STAT1, ZEB1, ARF3, H3-3B, ATG2B, NCOA6, AP3M1, CSTPP1, UBE2E2, TMSB10, UBAP1, PLEKHA5, ATP5MC1, NFE2L2, UBE2G1, PHACTR4, GABRA5, ANKRD18A, GPX2, NPEPPS, UGDH, WASF2, GAPDH,
FBXO17, SFTPA2, DEGS1, SOS1, ENO1, THADA, GATAD2B, PRDX1, COPB1, EPN2, SMIM44, SLC41A2, SMAD6, AQR, ADAR, ITFG1, NONO, AATF, GINS1, NCAPD2, SELENOI, NR2F2, GOLPH3L, ANXA11, TBL1X,
CALR, TASOR2, DSG2, CXXC1, KNL1, ARPP19, RYBP, SERPINB6, IGF2BP1, CEP57, YWHAB, BBS9, TPR, ESYT1, CANX, GRAMD1A, NAA16, CLN8, USP37, DNAJC7, MRPL41, RPL28, TSPAN4, ASPM, CRK,
KIF20B, RTF2, SUCLG1, BCLAF1, SAV1, ABCC2, PARK7, FAM222B, PSMA3, EIF3B, ZNF407, SHLD2, PLCXD3, PRNP, ZFAND3, MEAF6, STAU1, MYO5A, CKAP5, ANKLE2, GON4L, PXDN, CHD1, SPATA17, CTSD,
EMSY, TUBA1B, ABCC1, HNRNPR, TTLL10, NUMB, NUSAP1, HSP90AB1, LANCL1, SGCD, RHOF, TAGLN2, BRF1, SLC30A5, UTP20, DELE1, FCHO2, STIP1, PON2, CHTOP, NR6A1, IGFBP4, LARS1, MYO5C, NAAA,
ALDH1A1, CLU, LARP1, COX5A, MLH1, CD151, NSRP1, NUCKS1, SLC3A2, LIMCH1, RSL1D1, USP9X, MRTFA, ITGB1, ACLY, DHX8, ATP6V0A1, NAA25, SPG7, BMP7, UBE2M, RPL15, SCAF11, FAM193A, VPS13D,
MYADM, NOTCH3, CCAR1, CD2AP, SMARCA4, STAT3, CLTC, RBFOX3, TOP2B, BIN1, RHEB, EFTUD2, NEDD8, ARPC3, APLP2, POGZ, EPS15L1, LRP10, BUB1, AAK1, EXO1, MCM10, POLR2L, KRT81, NOLC1

Down-regulated or lower (500):
KIFC3, PARD3, CARMIL1, STK38, PLEKHA6, MAML3, GULP1, SLC9A8, LAMB1, KCNQ5, FHIT, CPT1A, RBPMS, MBD5, FAM168A, CP, PDGFD, NCOA3, ALDH2, CCDC12, BAZ2B, TUG1, CLIP4, DHX33, DCTN4,
SLC25A21, ITPR2, RDH11, RORA, ABTB3, KATNBL1, CNOT4, AKAP12, EXT1, PAPSS2, CACUL1, PICALM, KIF21A, RABGAP1, SQSTM1, SNX6, HDAC8, FKBP10, SETX, MDM2, HNRNPLL, AKT3, SAMD8, B3GALNT2, EPC2,
AFF4, CHORDC1, DMXL1, GPCPD1, RBM39, CNTNAP3B, CDC42BPA, FARP2, INTS2, CENPP, CEP20, UBE4B, DYNC1H1, EXOC6, MECP2, KHSRP, PLEKHA7, CUEDC1, WTAP, ZCCHC7, VPS13B, TAX1BP1, TRIM33, WWP1, HERC2,
SLCO3A1, URI1, LTAP1, SOCS6, ADD3, MDFIC, HNRNPA3, SLC38A1, COG5, EZR, RBMS1, CLIP1, NFIB, COL4A5, GFPT1, UTRN, DSCAM, GTF3C2, ASAP2, GIGYF2, IGF1R, FN1, CACNA2D1, CYB5B, BRAF,
STK32B, AKAP10, LRPPRC, TRAPPC8, ATIC, EIF2AK3, ZSWIM6, WDPCP, KPNA3, TAOK3, PTPRK, JMJD1C, PRKCSH, BRIP1, ABL2, COBL, GALNT10, SRPRB, NCOR1, LYN, LIMD1, SUPT6H, SOS2, FCGBP, GPRC5A,
LIMS1, PRRC2C, TFPI, WSB1, HNRNPU, UBE2N, TRIP12, MDM4, PKN2, XBP1, TTC28, RCC1L, BASP1, FOXK2, ZMYM4, ILKAP, RPL35, RFX1, SNX4, ABR, NDUFAF6, TACC2, TPM1, SSH2, INTS6,
SECISBP2L, MAGI2, YWHAZ, TAB3, ZNF638, PRKAR1B, PM20D1, RPL23A, KDM4C, ANKIB1, ZNF254, TPM4, SLC9A7, TXNRD1, MPG, TAF2, GSK3B, LRMDA, AKAP13, CMC1, PCDHB16, PDE4B, PERP, NOL8, TAF1,
FCHSD2, FBXO42, ITSN1, LONP2, NBEA, NCOA7, LUC7L3, RERE, PDE7B, MKLN1, VCP, WWC1, DOCK5, SMC1A, SLC38A2, CDC50A, FMNL2, TMOD3, RACK1, ATXN1, IMMP2L, ECPAS, MICU1, OLA1, EEF2,
HERC1, WAC, ZFX, CNTN1, PLA2R1, CACNA1D, ANXA4, ATXN2, BMPR1B, IQGAP2, CAMK1D, FOSL1, ZMYND8, PIGB, CAPRIN2, REPS1, AHR, MORF4L1, FAM174B, PLCB1, TGIF1, TMCC1, TBC1D14, ARL15, SLC35F3,
CNTLN, PIKFYVE, PLEC, PPP4R3A, NUP160, CYRIB, PALLD, PKM, HPGD, GRIN2D, RIC8B, SPPL2A, FGD4, CCSER2, NSMCE2, SMYD3, FOXP1, RFX7, CPLANE1, SREBF2, LIN54, ZNF609, CSE1L, AVL9, ESYT2,
VCAN, STOX2, PAPPA, SCN9A, YIPF4, TP63, USP53, NHSL1, GMDS, IDS, CCNK, MRPL13, RNF41, MYO1D, RHOT1, DGKG, CADM1, THRB, PLA2G4A, N4BP2, ADCY9, SFXN5, ROBO1, AHCYL1, SMG6,
GPC6, ZNF33A, LPP, RPS6, FNDC3A, CPNE8, EXOC4, RGS17, GRB2, SNX1, PLIN3, JADE1, SHOC2, MEF2A, NFATC2IP, RPL10A, NFAT5, PARP6, DERA, AGTPBP1, DHDDS, ACACA, MAST4, FBXW7, CAPNS1,
ZRANB3, WWC3, LGR4, CAMK2D, SIN3A, DPEP2, CCDC57, CMIP, GLIS3, TMEM117, ACYP2, CDK6, WWOX, COMMD10, ACSL3, PHF20, MYLK, LLGL2, POLR1A, PIGL, CLASP1, GPRIN3, SHTN1, ELK4, UBR1,
VAPA, CRIM1, EPB41L1, RNF111, STAG2, CNNM1, BCL2L1, TFRC, TMED10, RICTOR, HPCAL1, MPZL1, SEPTIN9, GOLGA4, ZNF236, MUC5B, FTL, LRP6, GSR, AK1, WDR35, RPSA, DENND1B, PCMTD1, AFF1,
NEDD4, ARHGAP12, PDE8A, RBM15, UNC13A, MYOF, PRAG1, BAIAP2L1, HNRNPA2B1, CSNK1A1, FDPS, SRRM2, ARHGAP26, PTGES2, TMEM167A, PTPN3, GPHN, DARS1, SERPINE1, VWA8, ZCCHC10, FAM117B, LARP4, G3BP1, UBE2E3,
NIPBL, GLS2, KHDC4, CYP20A1, NCOA1, CERS6, FTH1, ZZZ3, QRICH1, ARHGAP5, VPS54, RBM33, SUMF1, ENSA, PTPN12, CCNT1, CSGALNACT1, CCNY, PAFAH1B2, ACOD1, SMOC1, ETV6, MLLT10, TJP1, SEC23A,
PATJ, NRG1, ARID4B, PIGU, THSD4, PPP2CB, CPEB4, RAB1A, DHTKD1, MUC5AC, SMAD3, HSPG2, HBS1L, ANO6, TBC1D8, MTUS1, AP2B1, TEAD1, POC1B, AHCYL2, SPATS2, RSRC1, NTN4, MLPH, TANC2,
ANK3, PTEN, FBXW11, TOP3A, BIRC6, EPS8, GBE1, LMNA, PAWR, AVPI1, EVI5, MED13L, CTBP2, VTI1A, GPATCH8, RPS14, METTL16, POU2F1, EIF4G2, DENND1A, UQCC1, PBX1, NUFIP2, S100A4, ABCC3,
KLHL8, RPL29, KLF5, USP7, MAGT1, CFLAR, DCBLD2, ITPK1, PRKCA, PCDH9, ZNF644, ZFAND6, PSMB7, RPL8, APP, FRYL, SLC22A3, CYP24A1, LARGE1, SIPA1L3, BPTF, R3HDM2, LRRFIP2, NDFIP1, KDM7A,
RIN2, SLTM, TNRC6B, VASP, GCNT2, SLC39A11, ZBTB20, ASAP1, HIF1A, KYNU, SCFD1, TRIO, CFH, FGA, OSBPL3, ARIH2, EGLN1, FANCC, PACS1, UBXN2A, ABLIM1, PTPN9, RIOK3, UBAP2, CLMN
